BRD-K93060291_TL_HRAS24 BRD-K93060291_HCC515_6.0_h_10.0_um
Homo sapiens, Harmonizome dataset LINCS L1000 CMAP Signatures of Differentially Expressed Genes for Small Molecules

Set type: small molecule perturbation
Association: gene-small molecule associations by differential expression of gene following small molecule perturbation
Measurement: gene expression by L1000 assay

Increased expression (73):
BAG3, DDIT3, NRG1, BTG2, JUND, SCGB2A2, ADM, ALOX5AP, HCAR3, DUSP1, RIN2, PTHLH, JUN, MMP12, NR4A1, HSPA6, EIF4A1, PPP1R15A, TUBB2A, IER2, VEGFA, PLPP3, DNAJB1, IER5, FBP1,
HMOX1, EGLN3, CCN2, IGKC, MAFF, GATA6, EGR1, EGFR, TWIST1, TSC22D3, ZC3H12A, CD52, AZGP1, SRC, TCF7L2, SERPINB4, AUTS2, TYMP, HSPA1A, IGL, MFAP2, SIK1, C1QA, ADCY2, ATF3,
GEM, SLC27A3, EGR2, DENND1B, EIF1, CLDN3, DUSP2, 1060P11.3, SRD5A1, FOSB, PMP22, MMP10, ZFP36L2, RGS4, CD9, KRT23, NR4A2, EGR3, FOS, JUNB, EZR, WT1, ZMIZ1

Decreased expression (31):
SERPINE2, PCP4, CD24, TGFBR2, SORD, ASRGL1, TOP2B, LDHB, THBS1, DCK, GSTM3, NME4, FAM117A, STOM, GOLGA8A, ASPH, MGP, LEPR, FAM171A1, FUCA1, DKK1, TMEM47, GRWD1, RARRES1, CDKN1C,
IL6ST, ALDH1A1, CRIP1, LMO2, TFPI, ARHGAP29
